CPC006 JHUEM2 6H-bms-536924-11.1
Homo sapiens, Enrichr library LINCS L1000 Chem Pert

Set type: genes differentially expressed after treatment with a drug or compound
Resource: https://clue.io/

Up-regulated or higher (67):
JUN, NCAPD2, NFIB, KRT31, NBR1, MSX1, KRIT1, COX7B, ATP2B1, TAF11, IL16, C2CD5, MEIS3P1, TBC1D1, MTMR7, IDUA, RNF34, APOBEC3A, DMWD, ARPC2, ITPR1, DNTTIP2, EIF4B, KDM4C, PLEKHH3,
CALHM2, MVP, TADA3, KAT8, IL17RC, ITGA4, MAP3K7, TRIM13, LIMCH1, DRD1, CYP51A1, TJAP1, EPOR, COX7A2, HUNK, NCR3, TAOK2, CORO1A, NOLC1, TXNRD1, ADH5, HNRNPR, PRDM16, CDH3, HAVCR1,
CBLL1, NPAS2, INVS, GNAI3, OLFML2B, CYP1A2, HDGFL3, COPS7B, DTNA, XIST, MAP2K2, IGHM, CDC14A, CACNA1I, STX1A, ATP6V0C, AAK1

Down-regulated or lower (87):
- ABCA5 (ATP binding cassette subfamily A member 5)
- ABCA6 (ATP binding cassette subfamily A member 6)
- ABLIM1 (actin binding LIM protein 1)
- ACSL5 (acyl-CoA synthetase long chain family member 5)
- AICDA (activation induced cytidine deaminase)
- ALX3 (ALX homeobox 3)
- ANXA11 (annexin A11)
- AP3S2 (adaptor related protein complex 3 subunit sigma 2)
- APOC4 (apolipoprotein C4)
- AQP1 (aquaporin 1 (Colton blood group))
- ARRB2 (arrestin beta 2)
- ASAH1 (N-acylsphingosine amidohydrolase 1)
- ASGR2 (asialoglycoprotein receptor 2)
- ATPAF2 (ATP synthase mitochondrial F1 complex assembly factor 2)
- ATXN7L1 (ataxin 7 like 1)
- BCL7A (BAF chromatin remodeling complex subunit BCL7A)
- BCLAF1 (BCL2 associated transcription factor 1)
- BCR (BCR activator of RhoGEF and GTPase)
- BHLHE40 (basic helix-loop-helix family member e40)
- BRCA2 (BRCA2 DNA repair associated)
- C1orf54 (chromosome 1 open reading frame 54)
- C2 (complement C2)
- CA4 (carbonic anhydrase 4)
- CA6 (carbonic anhydrase 6)
- CACNB2 (calcium voltage-gated channel auxiliary subunit beta 2)
- CALCOCO1 (calcium binding and coiled-coil domain 1)
- CDK7 (cyclin dependent kinase 7)
- CEP135 (centrosomal protein 135)
- CEP85 (centrosomal protein 85)
- CFLAR (CASP8 and FADD like apoptosis regulator)
- CHMP6 (charged multivesicular body protein 6)
- CIB2 (calcium and integrin binding family member 2)
- COL5A3 (collagen type V alpha 3 chain)
- COL8A1 (collagen type VIII alpha 1 chain)
- CSRP2 (cysteine and glycine rich protein 2)
- CYLD (CYLD lysine 63 deubiquitinase)
- CYP2A7 (cytochrome P450 family 2 subfamily A member 7)
- DCAF16 (DDB1 and CUL4 associated factor 16)
- DEPDC5 (DEP domain containing 5, GATOR1 subcomplex subunit)
- DHRS2 (dehydrogenase/reductase 2)
- DYRK1B (dual specificity tyrosine phosphorylation regulated kinase 1B)
- EED (embryonic ectoderm development)
- EGFL6 (EGF like domain multiple 6)
- EGFR (epidermal growth factor receptor)
- EIF1B (eukaryotic translation initiation factor 1B)
- FAM13A (family with sequence similarity 13 member A)
- FKBP1A (FKBP prolyl isomerase 1A)
- GABRR2 (gamma-aminobutyric acid type A receptor subunit rho2)
- GNB5 (G protein subunit beta 5)
- GYS1 (glycogen synthase 1)
- HCG4 (HLA complex group 4)
- HDAC6 (histone deacetylase 6)
- HNRNPDL (heterogeneous nuclear ribonucleoprotein D like)
- KLHL21 (kelch like family member 21)
- LINC00588 (long independently transcribed non-coding RNA 588)
- LIPA (lipase A, lysosomal acid type)
- LOC644450
- MMP1 (matrix metallopeptidase 1)
- NPEPL1 (aminopeptidase like 1)
- PIK3R3 (phosphoinositide-3-kinase regulatory subunit 3)
- QTGAL (queuosine-tRNA galactosyltransferase)
- RAB11FIP2 (RAB11 family interacting protein 2)
- SH3BP5 (SH3 domain binding protein 5)
- SLC27A3 (solute carrier family 27 member 3)
- TCERG1 (transcription elongation regulator 1)
- TMEM97 (transmembrane protein 97)
- ZNF783 (zinc finger protein 783)
- ZNF787 (zinc finger protein 787)
- ZNF79 (zinc finger protein 79)
- ZNF821 (zinc finger protein 821)
- ZNF839 (zinc finger protein 839)
- ZNF84 (zinc finger protein 84)
- ZNF862 (zinc finger protein 862)
- ZNF91 (zinc finger protein 91)
- ZNF93 (zinc finger protein 93)
- ZNHIT1 (zinc finger HIT-type containing 1)
- ZNHIT2 (zinc finger HIT-type containing 2)
- ZNHIT3 (zinc finger HIT-type containing 3)
- ZNHIT6 (zinc finger HIT-type containing 6)
- ZNRF4 (zinc and ring finger 4)
- ZP2 (zona pellucida glycoprotein 2)
- ZPBP (zona pellucida binding protein)
- ZRSR2 (zinc finger CCCH-type, RNA binding motif and serine/arginine rich 2)
- ZSCAN12 (zinc finger and SCAN domain containing 12)
- ZSCAN16 (zinc finger and SCAN domain containing 16)
- ZYX (zyxin)
- ZZEF1 (zinc finger ZZ-type and EF-hand domain containing 1)
